# CPC014 HA1E 6H-BRD-K10906552-10.0

Organism: Homo sapiens
Source: Enrichr library LINCS L1000 Chem Pert
Set type: genes differentially expressed after treatment with a drug or compound
Resource: https://clue.io/

Up-regulated or higher (54):
CALM1 APOC1 SOX4 RFC2 EDA BEX4 DVL1 EPHA3 FRZB CORO1A TRPM3 ZNF814 MELK CDC14A APMAP HSPH1 PGGT1B NTRK2 AP1S1 OGT KCND3 ERLIN1 OR7A5 CDC14B APOBR
IGHM CLEC2B TMEM230 FLAD1 CCT8 LHCGR TADA3 MTHFD2 AGL CDHR1 HIGD1B PLEKHH3 ABAT PHGDH DNAJC6 AFF1 PTK2B HLA-DRA HSP90B1 ALDH9A1 CLEC4A ITCH ATP6V0C ZNF586 ENPP1
RIMS2 ATG4B DICER1 IL17RC

Down-regulated or lower (40):
- ADAMTS7 (ADAM metallopeptidase with thrombospondin type 1 motif 7)
- ADCK2 (aarF domain containing kinase 2)
- ADGRE5 (adhesion G protein-coupled receptor E5)
- ANGPT2 (angiopoietin 2)
- APOE (apolipoprotein E)
- ARHGAP33 (Rho GTPase activating protein 33)
- ARID5B (AT-rich interaction domain 5B)
- ATF7IP (activating transcription factor 7 interacting protein)
- BRD3OS (BRD3 opposite strand)
- CACNA1I (calcium voltage-gated channel subunit alpha1 I)
- CARMIL1 (capping protein regulator and myosin 1 linker 1)
- CBLB (Cbl proto-oncogene B)
- CCDC15 (coiled-coil domain containing 15)
- CNPPD1 (cyclin Pas1/PHO80 domain containing 1)
- DICER1 (dicer 1, ribonuclease III)
- FAM50A (family with sequence similarity 50 member A)
- FLT1 (fms related receptor tyrosine kinase 1)
- FOXM1 (forkhead box M1)
- FZD3 (frizzled class receptor 3)
- GAS2 (growth arrest specific 2)
- GATA3 (GATA binding protein 3)
- GTF2E2 (general transcription factor IIE subunit 2)
- GYG2 (glycogenin 2)
- H4C4 (H4 clustered histone 4)
- HBB (hemoglobin subunit beta)
- HMBS (hydroxymethylbilane synthase)
- IL1B (interleukin 1 beta)
- IMPDH1 (inosine monophosphate dehydrogenase 1)
- KDM3A (lysine demethylase 3A)
- KRT85 (keratin 85)
- MTCL1 (microtubule crosslinking factor 1)
- NOP14-AS1 (NOP14 antisense RNA 1)
- PFKL (phosphofructokinase, liver type)
- PRR5 (proline rich 5)
- PSMD9 (proteasome 26S subunit, non-ATPase 9)
- SH3BP5 (SH3 domain binding protein 5)
- SNHG20 (small nucleolar RNA host gene 20)
- VCL (vinculin)
- ZNF132 (zinc finger protein 132)
- ZNF148 (zinc finger protein 148)
